Organism: Homo sapiens
Source: Harmonizome dataset LINCS L1000 CMAP Signatures of Differentially Expressed Genes for Small Molecules
Set type: small molecule perturbation
Association: gene-small molecule associations by differential expression of gene following small molecule perturbation
Measurement: gene expression by L1000 assay

Increased expression (8):
1060P11.3 CCL5 IFITM1 MME PTN RASGRP1 SATB2 TPSAB1

Decreased expression (5):
COL4A2, GSTP1, TM4SF1, JAG1, TGFBI

Gene list: BRD-A10523515_GSK-429286A_A549_24_h_0.12_um
